Gene set: CPC008 HCC515 6H-kuc103885 kuc103885n-10.0
Species: Homo sapiens
Database: Enrichr library LINCS L1000 Chem Pert
Set type: genes differentially expressed after treatment with a drug or compound
Resource: https://clue.io/

Up-regulated or higher (73):
AASS, ACSF2, AKAP13, ALG12, ALOX5, AMIGO2, ANK2, ANXA2P1, AOX1, ASPN, ASRGL1, ATP5MJ, BEX4, BRD3OS, C5, CACNA1I, CCDC30, CEP76, CFAP68, CRTAP, CXCL11, CYP51A1, DECR2, DLD, DTNA,
DTX2, ETS1, EYA2, FGFR4, GOLGA2, GRK6, H2BC8, HACL2, HAVCR1, HMGA2, HTR5A, IFNW1, IGFBP1, IL13RA1, IL16, ILF2, INF2, INO80B, ITGB5, KCNJ5, KDM4A, LSM14A, MARS1, MAU2, MEAK7,
MSX1, MTMR4, NPM1, NRG1, NRXN2, PATJ, PEBP1, POLD4, POU3F2, PPFIBP2, PPIA, PPP1R14B, PPP1R7, PRDM5, PTK2B, PWP1, RBKS, TAFAZZIN, TAPBPL, TCP11L1, TJAP1, WASHC3, ZZEF1

Down-regulated or lower (45):
ADCY2, ALPL, AOAH, APOC4, ARL4C, ASGR2, ATF4, ATF7IP, ATXN7L1, BRCA2, C2, CACNB1, CADM4, CALCB, CAPZB, COL10A1, COPE, CREBBP, CTRB2, DPYD, F8, FOXG1, FUT9, GHITM, GNA14,
GNL3L, GPATCH8, GREM2, GRIN1, GUCY1B1, LAMP5, PCLAF, SATB1, SGCB, SKP1, STK10, WDR83OS, ZNF783, ZNF79, ZNF862, ZNF91, ZNHIT2, ZNHIT6, ZSCAN12, ZYX
